# CRCGN013_HEPG2_24H:G22

Organism: Homo sapiens
Source: Harmonizome dataset Carcinogenome Chemical Perturbation Carcinogenicity Signatures
Set type: small molecule perturbation
Association: gene-small molecule perturbation associations by differential expression of gene following small molecule perturbation
Measurement: gene expression by L1000 assay

piperonyl-butoxide 5.0 um perturbation at 24 h in HEPG2 (Carcinogenome)

Increased expression (23):
ABCC5, NUDT9, CHN1, PPARG, CYCS, MOK, PPP1R13B, SLC25A14, VGLL4, HLA-DMA, EZH2, LSR, DCUN1D4, TCFL5, GRB10, MAPKAPK5, SLC27A3, TIAM1, LOC122526780, KLHL9, ZFP36, TMSB15C, SFTPB

Decreased expression (23):
- LDHD (lactate dehydrogenase D)
- DUSP11 (dual specificity phosphatase 11)
- ZNF586 (zinc finger protein 586)
- MAP7 (microtubule associated protein 7)
- CCNB2 (cyclin B2)
- PEG10 (paternally expressed 10)
- WASHC4 (WASH complex subunit 4)
- FIS1 (fission, mitochondrial 1)
- IARS2 (isoleucyl-tRNA synthetase 2, mitochondrial)
- HERPUD1 (homocysteine inducible ER protein with ubiquitin like domain 1)
- CPSF4 (cleavage and polyadenylation specific factor 4)
- MAP4K4 (mitogen-activated protein kinase kinase kinase kinase 4)
- MAPK13 (mitogen-activated protein kinase 13)
- SLC7A5 (solute carrier family 7 member 5)
- DNTTIP2 (deoxynucleotidyltransferase terminal interacting protein 2)
- TM9SF3 (transmembrane 9 superfamily member 3)
- PTDSS2 (phosphatidylserine synthase 2)
- RGS2 (regulator of G protein signaling 2)
- PDZD2 (PDZ domain containing 2)
- NRIP1 (nuclear receptor interacting protein 1)
- SUPV3L1 (Suv3 like RNA helicase)
- KLK8 (kallikrein related peptidase 8)
- HSD17B10 (hydroxysteroid 17-beta dehydrogenase 10)
